IL7
Homo sapiens, Enrichr library LINCS L1000 CRISPR KO Consensus Sigs

Set type: genes differentially expressed after knockdown, knockout, mutation or overexpression of the named gene
Resource: https://maayanlab.cloud/sigcom-lincs/#/Download

Up-regulated or higher (241):
ACADVL, ACAT1, ADGRG6, ADH1B, ADIPOQ, AEBP1, AKAP8, AKR7A2, AKR7A3, ANP32E, APOBEC3B, APOD, ARHGEF10, ARNT2, ASPN, AURKB, BEX1, BGN, BRCA1, C2CD5, CAD, CALML5, CBR4, CBX3, CCL19,
CCL21, CCNB2, CCNF, CDC25B, CDC7, CDT1, CENPB, CENPM, CENPU, CIDEA, CIT, COL10A1, COL14A1, COL1A2, COL3A1, COL4A3, COL6A2, COMMD8, COMP, COX8A, CPA2, CPB1, CRIM1, CRIP2, CRY1,
CTNND1, CTSD, CUTC, CXCL12, CXCL14, CYP1B1, CYP26B1, DBF4, DDR2, DDX39A, DDX3Y, DEGS1, DLGAP5, DNA2, DPT, DPYSL2, E2F2, E2F8, EAF2, EEF1A2, EIF1AY, ELN, ELOVL6, EML3, ENOPH1,
EREG, ERLIN1, ESPL1, FADS1, FADS2, FASN, FASTKD3, FBLN1, FBLN2, FEN1, FGFR1, FGFR3, FOXM1, FRZB, FST, FXYD2, FXYD6, G3BP1, GAPDH, GCG, GGCT, GLOD4, GLS, GSE1, GTSE1,
GUSB, HADH, HAUS3, HELLS, HIP1R, HMG20B, HMGB3, HNRNPH3, HOXC10, HOXC6, HSD17B2, ICAM2, IGFBP1, IGFBP4, IMPA2, INSIG1, INSM1, IQCE, ISYNA1, KAZN, KCNK5, KDM5D, KIF11, KIF20A, KRT14,
LAMA5, LBP, LBR, LEPR, LGR4, LGR5, LRRC15, LSM5, LY6E, MACROD1, MAD2L1, MATN2, MCM2, MCM5, MCM6, MCM7, MCOLN1, MELK, METTL17, MFAP2, MGLL, MMP1, MMRN1, MOK, MTCL1,
MYB, MYBL1, NAA40, NCAPD3, NETO2, NFATC3, NOTCH1, NPY1R, NSD2, NUDT1, NUDT9, NUP54, NVL, OXA1L, PAXIP1, PDGFRA, PDGFRB, PDGFRL, PDLIM5, PHTF2, PIMREG, PKD1, PMP22, POLE2, POLG2,
POLR2L, PPM1B, PPP1R3C, PRC1, PRKAR2B, PROM1, PSPH, PTPN13, RAD51AP1, RASGRP2, RBBP8, REC8, REG1B, REG3A, RNASE1, RPA1, RPA3, RPIA, RPL10, RPS4Y1, RTN3, SAMSN1, SDC1, SFRP4, SHISAL1,
SHLD2, SHMT2, SKP2, SLC37A4, SLC3A1, SMTN, SPARCL1, SPC25, SPRED2, SRC, SRD5A1, STK26, SYNGR3, TAGLN, TARDBP, TECR, TENT4A, TEX30, TFF3, THOC6, THY1, TIMM17B, TIMM9, TIMP3, TM4SF4,
TMEM106C, TMPRSS3, TOP2A, TOX3, TPSAB1, TPSB2, TRAPPC4, TSPAN4, TYRP1, USP9Y, VCAM1, VKORC1, VPS13A, WASHC4, XYLT1, YKT6

Down-regulated or lower (243):
DEFB4A, IRS2, ASAP1, KLF4, BTG2, FYB1, ISG20, KLF9, FRS2, REEP5, CYBB, IRF1, MAGEA12, CXCL8, PRSS23, AQP3, C3, GDI2, LBH, STXBP2, IFI16, ITGAM, AUTS2, TREM1, BCL3,
OPHN1, WFDC2, GNAS, CDKN1A, SSR3, SERPINA5, EIF5A, MAX, CA2, PLAUR, ETHE1, JUNB, CFI, RNASET2, RELB, FCGR2A, ELL2, SSBP2, TSPAN31, SLPI, WIF1, SORD, SCYL2, LAMP3, PELI2,
CFB, ITPKB, HACD3, GLTP, HIPK3, FHL2, HOMER1, DHRS2, MAGEA3, XAF1, AKR1C3, PTPRG, CSTA, DNAJB2, HP, ZDHHC6, LMO4, ERAP2, COG7, GIMAP4, GNA13, ROBO1, NRN1, AKAP12, RAB11FIP1,
NEBL, PRAME, ANXA1, GPM6B, KCNJ2, TGFBI, CTSB, TRIM22, FOSB, SCNN1A, YIPF6, SLC12A2, FNDC3B, ZMAT3, TNFSF10, SERPINA1, KLK10, GPX1, CTNNB1, SMC1A, FRMD4B, P4HA2, CX3CR1, LITAF, ME2,
REL, ZNF91, SOX4, YIPF5, PTBP3, PMAIP1, BTG3, MPHOSPH8, CXCL1, ATF3, LTF, HEATR1, TACSTD2, APOL1, TMEM59, CTSC, SLC6A14, RBMS1, CAPN3, CTTN, GRAMD2B, PLIN3, TPM4, PIK3IP1, ALOX5,
EXOC5, MAGEA6, EDN3, IFI27, TLR4, TMPRSS4, SERPINB1, UBE2H, EIF2S3, ARHGEF3, PAK1, CEACAM1, PLAC8, NCF2, RETREG1, NCAM1, CXADR, ABLIM1, ERP44, LGALS3BP, POLD4, TRAM1, HSPD1, ARL6IP5, TARBP1,
ALCAM, MNDA, PHACTR4, SELL, ADAM10, PRKCH, KRT7, TENT5A, FAXDC2, CDC42SE1, CPM, PMEPA1, ARHGEF6, TNFAIP3, GLIPR1, MCL1, SP140L, MAL, ATP6V1D, KYNU, ALDH1A3, CD59, NPIPB3, FBN2, ZKSCAN1,
AGPS, IL6ST, F3, HACD1, KLHL24, STOM, AK4, DLST, GDE1, EIF5, EGLN1, IL17RA, MVP, ENC1, TSPAN1, CXCL2, KPNA4, SLC7A11, PLBD1, YBX3, MBOAT7, MXI1, RALB, FZD3, ALOX5AP,
OSTF1, DEFB1, CD55, ERGIC2, KLK11, KRT18, ABHD5, FXYD3, GASK1B, SERPINA3, SEMA3A, PEG3, S100A2, GBP2, STIMATE, JUN, TSPAN5, CH25H, CES1, PPME1, DIO2, CCL20, SAMD9, PTGS2, FKBP5,
ITM2C, MKNK2, SPRR3, SULT1A1, CRK, ID3, OAS2, RNF167, PLEK2, LCN2, SAT1, GPRC5A, ADAM19, SCARB2, TCIM, CTSS, CD53, PITX1
